# CB-46-FO63_0.01uM

Organism: Homo sapiens
Source: Harmonizome dataset NIBR DRUG-seq U2OS MoA Box Gene Expression Profiles
Set type: drug perturbation
Association: gene-drug perturbation associations by differential expression of gene following drug perturbation
Measurement: gene expression by RNA-seq

Dose=0.01uM, 3,3'-(pyridin-3-ylmethanediyl)bis(1H-indole), MMP-8 (Neutrophil Collagenase) Inhibitors targeting MMP8 (Novartis, 2940504)

Increased expression (26):
- RPS18 (ribosomal protein S18)
- LSM7 (LSM7 homolog, U6 small nuclear RNA and mRNA degradation associated)
- PPDPF (pancreatic progenitor cell differentiation and proliferation factor)
- RPL31 (ribosomal protein L31)
- ATOX1 (antioxidant 1 copper chaperone)
- RPLP2 (ribosomal protein lateral stalk subunit P2)
- TRAP1 (TNF receptor associated protein 1)
- GAPDH (glyceraldehyde-3-phosphate dehydrogenase)
- COX8A (cytochrome c oxidase subunit 8A)
- LMNA (lamin A/C)
- FIBP (FGF1 intracellular binding protein)
- HSPB1 (heat shock protein family B (small) member 1)
- BCAR1 (BCAR1 scaffold protein, Cas family member)
- SCN4A (sodium voltage-gated channel alpha subunit 4)
- RPL28 (ribosomal protein L28)
- RPL18 (ribosomal protein L18)
- CST3 (cystatin C)
- RABAC1 (Rab acceptor 1)
- RPL18A (ribosomal protein L18a)
- TSPAN17 (tetraspanin 17)
- ZMPSTE24 (zinc metallopeptidase STE24)
- NDRG3 (NDRG family member 3)
- EIF5AL1 (eukaryotic translation initiation factor 5A like 1)
- NDUFA9 (NADH:ubiquinone oxidoreductase subunit A9)
- RPS5 (ribosomal protein S5)
- ATP5F1D (ATP synthase F1 subunit delta)

Decreased expression (128):
NDUFAF8, WRNIP1, PPP2CA, ATL3, COA6, ATXN10, USP3, ADNP, EIF1, PPP4R3A, DZIP1, SARAF, PRAME, ACTL6A, CRADD, RAB31, GGA3, EIF4EBP2, JAZF1, SPNS1, RPS6, RAN, EIF4G2, LRRC37B, MTHFD2,
JPT1, WEE1, LY6K, CFL2, CASP6, ARPC5, RND3, DHRS2, FTH1, TBPL1, GNAS, PPP4R1, YWHAH, STOML2, PPP1R11, PXMP2, RPS8, NOB1, PDPK1, GRK3, GMFB, TAF9, GTPBP4, RAD23B, ZNF410,
NDC1, PRCC, FBXO22, ASH2L, PDXDC1, ERH, COBL, YAP1, SCO1, MRPL3, DCUN1D5, CUL4B, ZSWIM7, LGALS8, CSNK1A1, INPP5F, CDR2, PCLAF, MAP3K7CL, CDC25C, OAT, SF1, CCDC86, RPL23, GPHRA,
CCDC117, STMN1, ACSF3, IKBIP, BNIP2, KNSTRN, SELENOK, TPT1, VPS41, PSMD7, ZNF426, EHBP1, ZNF518B, PDPN, GTPBP3, ANXA10, RAD51, RAD21, TXNL1, UHMK1, RPL11, SMG1, CLMN, DDX55, RBPJ,
CMBL, MPC1, TCAIM, ALDH3A2, SLC71A1, BTF3L4, SELENOT, TPM1, CNN3, SUMO2, TRIM45, RPL6, ZSWIM4, PNRC2, BLMH, CHMP5, SRSF9, RXYLT1, TMEM106C, MPHOSPH9, SEC11C, GLS2, RIOK1, ATP5F1B, ARL6IP5,
RSBN1L, DUT, UMPS

Link: https://pubchem.ncbi.nlm.nih.gov/compound/2940504
